Set: ABT-199
Species: Homo sapiens
Database: Harmonizome dataset DeepCoverMOA Drug Mechanisms of Action
Link: https://pubchem.ncbi.nlm.nih.gov/compound/49846579
Set type: drug perturbation
Association: gene-small molecule associations by differential expression of gene following small molecule perturbation
Measurement: protein expression by mass spectrometry

High expression (99):
- ALAS1 (5'-aminolevulinate synthase 1)
- SAXO6 (stabilizer of axonemal microtubules 6)
- MYH8 (myosin heavy chain 8)
- CCDC112 (coiled-coil domain containing 112)
- DCHS1 (dachsous cadherin-related 1)
- MCL1 (MCL1 apoptosis regulator, BCL2 family member)
- PRELID3B (PRELI domain containing 3B)
- CAV2 (caveolin 2)
- MSH5 (mutS homolog 5)
- CFAP58 (cilia and flagella associated protein 58)
- B2M (beta-2-microglobulin)
- TMEM64 (transmembrane protein 64)
- TFAP2E (transcription factor AP-2 epsilon)
- CYBA (cytochrome b-245 alpha chain)
- MFAP3 (microfibril associated protein 3)
- PES1 (pescadillo ribosomal biogenesis factor 1)
- MIEF1 (mitochondrial elongation factor 1)
- PPP2R2D (protein phosphatase 2 regulatory subunit Bdelta)
- NEB (nebulin)
- PXDN (peroxidasin)
- B4GALT2 (beta-1,4-galactosyltransferase 2)
- GSTZ1 (glutathione S-transferase zeta 1)
- SH3YL1 (SH3 and SYLF domain containing 1)
- SLC39A3 (solute carrier family 39 member 3)
- DUSP5 (dual specificity phosphatase 5)
- MCOLN2 (mucolipin TRP cation channel 2)
- ALPK3 (alpha kinase 3)
- RNF41 (ring finger protein 41)
- POLR1A (RNA polymerase I subunit A)
- REV3L (REV3 like, DNA directed polymerase zeta catalytic subunit)
- DISP2 (dispatched RND transporter family member 2)
- PAQR7 (progestin and adipoQ receptor family member 7)
- ARL4A (ARF like GTPase 4A)
- POLR1H (RNA polymerase I subunit H)
- TDRD6 (tudor domain containing 6)
- DEAF1 (DEAF1 transcription factor)
- PRELID1 (PRELI domain containing 1)
- BCL2L1 (BCL2 like 1)
- TMEM135 (transmembrane protein 135)
- ZGRF1 (zinc finger GRF-type containing 1)
- JMJD8 (jumonji domain containing 8)
- PBLD (phenazine biosynthesis like protein domain containing)
- LTBR (lymphotoxin beta receptor)
- ATG101 (autophagy related 101)
- NFATC3 (nuclear factor of activated T cells 3)
- FKTN (fukutin)
- HFE (homeostatic iron regulator)
- PRDM15 (PR/SET domain 15)
- HMGCR (3-hydroxy-3-methylglutaryl-CoA reductase)
- ABHD4 (abhydrolase domain containing 4, N-acyl phospholipase B)
- ZNF581 (zinc finger protein 581)
- SLC38A9 (solute carrier family 38 member 9)
- ZNF304 (zinc finger protein 304)
- COMTD1 (catechol-O-methyltransferase domain containing 1)
- DCAKD (dephospho-CoA kinase domain containing)
- TYSND1 (trypsin like peroxisomal matrix peptidase 1)
- PML (PML nuclear body scaffold)
- TPGS2 (tubulin polyglutamylase complex subunit 2)
- MFAP3L (microfibril associated protein 3 like)
- CDC37 (cell division cycle 37, HSP90 cochaperone)
- ABRACL (ABRA C-terminal like)
- STXBP6 (syntaxin binding protein 6)
- ATN1 (atrophin 1)
- TRIM15 (tripartite motif containing 15)
- PHETA1 (PH domain containing endocytic trafficking adaptor 1)
- DEPDC1B (DEP domain containing 1B)
- CEP44 (centrosomal protein 44)
- TMEM102 (transmembrane protein 102)
- TMEM184C (transmembrane protein 184C)
- TRIM7 (tripartite motif containing 7)
- SMPD1 (sphingomyelin phosphodiesterase 1)
- ZNF34 (zinc finger protein 34)
- ADIPOR1 (adiponectin receptor 1)
- TFR2 (transferrin receptor 2)
- NEK2 (NIMA related kinase 2)
- KLK6 (kallikrein related peptidase 6)
- EHF (ETS homologous factor)
- DUSP22 (dual specificity phosphatase 22)
- DDN (dendrin)
- ZCCHC10 (zinc finger CCHC-type containing 10)
- POLR1B (RNA polymerase I subunit B)
- AKNA (AT-hook transcription factor)
- DENND2B (DENN domain containing 2B)
- SYT17 (synaptotagmin 17)
- RPS26 (ribosomal protein S26)
- NABP2 (nucleic acid binding protein 2)
- ZNF431 (zinc finger protein 431)
- CBY1 (chibby 1, beta catenin antagonist)
- TMEM128 (transmembrane protein 128)
- SHLD2 (shieldin complex subunit 2)
- RETREG1 (reticulophagy regulator 1)
- HINFP (histone H4 transcription factor)
- PDGFC (platelet derived growth factor C)
- LRFN4 (leucine rich repeat and fibronectin type III domain containing 4)
- KIF1B (kinesin family member 1B)
- POLH (DNA polymerase eta)
- RGN (regucalcin)
- CASKIN1 (CASK interacting protein 1)
- PIGL (phosphatidylinositol glycan anchor biosynthesis class L)

Low expression (100):
CELSR3, ZG16B, C7, TMC4, BAD, FADS1, CYCS, HAL, SLC4A11, NEU3, ARSK, ERBB3, PIP4P2, ABHD17C, STEAP1, KIZ, WSB2, AMPD1, ZFPM1, AMACR, AZGP1, FAM117A, CIB1, SLCO4A1, CSGALNACT2,
SEPTIN7, GFOD1, CYB561, MOSPD3, FTL, CYB5A, GGACT, FBXL2, NOL3, ALG12, TVP23C, CYBRD1, CYB5D2, METTL22, CDC42SE2, FN1, GHITM, CUX1, SCG2, LSM11, IL6ST, REEP3, CYP51A1, ZNF814, SLC61A1,
ABHD17B, SLX4, ENTPD4, DPYSL2, PEX26, TMSB10, NECTIN3, CHCHD2P9, LRP10, KLF4, ZNF316, LIMCH1, MYH13, ABCB1, ALG14, TREX1, R3HDM4, SARAF, CLGN, RUFY3, ANKS6, PLEKHA6, MTFR2, ITPRIPL2, FADS3,
TOR3A, SLC25A26, IFITM3, CASP9, ENDOG, FAR1, CTSV, DUOX1, PTMA, NRM, SELENOI, GON7, RGS19, HMOX1, E4F1, SELENOM, SNRPF, FBXW2, FRMPD3, TMC6, ANKRD10, TMBIM6, HECW1, NTSR1, MAGEA6
